Down-regulated Genes In HD Vs Control Brain Endothelial Cells GSE97100
Mus musculus, Enrichr library HDSigDB Mouse 2021

Study: GSE97100
Set type: gene signatures collected for Huntington's disease research
Resource: https://www.hdinhd.org/

Genes (86):
- Abca5 (ATP-binding cassette, sub-family A member 5)
- Ahrr (aryl-hydrocarbon receptor repressor)
- Arrb1 (arrestin, beta 1)
- Atp11c (ATPase, class VI, type 11C)
- Atp1a2 (ATPase, Na+/K+ transporting, alpha 2 polypeptide)
- Bclaf3 (Bclaf1 and Thrap3 family member 3)
- Bex1 (brain expressed X-linked 1)
- Bex3 (brain expressed X-linked 3)
- Bst2 (bone marrow stromal cell antigen 2)
- Btg2 (BTG anti-proliferation factor 2)
- Calhm5 (calcium homeostasis modulator family member 5)
- Ccbe1 (collagen and calcium binding EGF domains 1)
- Cd22 (CD22 antigen)
- Cd82 (CD82 antigen)
- Cdkn1c (cyclin dependent kinase inhibitor 1C)
- Cebpa (CCAAT/enhancer binding protein alpha)
- Cldn15 (claudin 15)
- Dbp (D site albumin promoter binding protein)
- Dock11 (dedicator of cytokinesis 11)
- Efnb1 (ephrin B1)
- Eif1ax (eukaryotic translation initiation factor 1A, X-linked)
- Enox2 (ecto-NOX disulfide-thiol exchanger 2)
- Epb41l4b (erythrocyte membrane protein band 4.1 like 4b)
- Fam131b (family with sequence similarity 131, member B)
- Fam199x (family with sequence similarity 199, X-linked)
- Fam72a (family with sequence similarity 72, member A)
- Firre (functional intergenic repeating RNA element)
- Gemin8 (gem nuclear organelle associated protein 8)
- Gja5 (gap junction protein, alpha 5)
- Herpud1 (homocysteine-inducible, endoplasmic reticulum stress-inducible, ubiquitin-like domain member 1)
- Hs6st2 (heparan sulfate 6-O-sulfotransferase 2)
- Igfbp4 (insulin-like growth factor binding protein 4)
- Klhl13 (kelch-like 13)
- Mbnl3 (muscleblind like splicing factor 3)
- Mertk (MER proto-oncogene tyrosine kinase)
- Mocs1 (molybdenum cofactor synthesis 1)
- Morc4 (microrchidia 4)
- Morf4l2 (mortality factor 4 like 2)
- Mospd1 (motile sperm domain containing 1)
- Mtm1 (X-linked myotubular myopathy gene 1)
- Myo7a (myosin VIIA)
- Ocrl (OCRL, inositol polyphosphate-5-phosphatase)
- Ofd1 (OFD1, centriole and centriolar satellite protein)
- Ovol1 (ovo like zinc finger 1)
- Phf6 (PHD finger protein 6)
- Pja1 (praja ring finger ubiquitin ligase 1)
- Plac8 (placenta-specific 8)
- Prdx4 (peroxiredoxin 4)
- Prps2 (phosphoribosyl pyrophosphate synthetase 2)
- Pudp (pseudouridine 5'-phosphatase)
- Rab40b (Rab40B, member RAS oncogene family)
- Radx (RPA1 related single stranded DNA binding protein, X-linked)
- Rgs16 (regulator of G-protein signaling 16)
- Rhobtb2 (Rho-related BTB domain containing 2)
- Rps4x (ribosomal protein S4, X-linked)
- Rps6ka3 (ribosomal protein S6 kinase A3)
- S100a4 (S100 calcium binding protein A4)
- Sat1 (spermidine/spermine N1-acetyl transferase 1)
- Slc16a12 (solute carrier family 16 (monocarboxylic acid transporters), member 12)
- Slc18a3 (solute carrier family 18 (vesicular monoamine), member 3)
- Slc9a7 (solute carrier family 9 (sodium/hydrogen exchanger), member 7)
- Smarca1 (SNF2 related chromatin remodeling ATPase 1)
- Sms (spermine synthase)
- Sp6 (trans-acting transcription factor 6)
- Srpx2 (sushi-repeat-containing protein, X-linked 2)
- Ssc4d (scavenger receptor cysteine rich family, 4 domains)
- Stag2 (STAG2 cohesin complex component)
- Stambpl1 (STAM binding protein like 1)
- Stk26 (serine/threonine kinase 26)
- Tab3 (TGF-beta activated kinase 1/MAP3K7 binding protein 3)
- Tceal1 (transcription elongation factor A (SII)-like 1)
- Tceal3 (transcription elongation factor A (SII)-like 3)
- Tceal5 (transcription elongation factor A (SII)-like 5)
- Tceal7 (transcription elongation factor A (SII)-like 7)
- Tceal8 (transcription elongation factor A (SII)-like 8)
- Tceal9 (transcription elongation factor A like 9)
- Tceanc (transcription elongation factor A (SII) N-terminal and central domain containing)
- Tmem92 (transmembrane protein 92)
- Tmsb4x (thymosin, beta 4, X chromosome)
- Trank1 (tetratricopeptide repeat and ankyrin repeat containing 1)
- Trappc2b (trafficking protein particle complex 2B)
- Trim66 (tripartite motif-containing 66)
- Trpv6 (transient receptor potential cation channel, subfamily V, member 6)
- Tspan15 (tetraspanin 15)
- Txnip (thioredoxin interacting protein)
- Wdr44 (WD repeat domain 44)
